Screen: Cell-essential genes in NCI-H1993
Species: Homo sapiens
Database: BioGRID ORCS
Description: Genes with a Scaled Bayesian Factor (BF) greater than 0 were identified as fitness genes (hits) for this cell line in this CRISPR screen. The modified BAGEL analysis computed gene-level BFs by the sgRNAs by averaging them instead of summing them. A 5% FDR threshold was used.
Cells: NCI-H1993 (Lung Cancer Cell Line)
Setup: Timecourse, 14 Days
Phenotype: cell proliferation
Library: Human CRISPR Library v.1.1 (CRISPRn, knockout, Cas9)
Format: Pool, negative selection
Genes scored: 17995
Analysis: BAGEL
Hit criterion: Score.1 (Bayes Factor) > 0.0
Study: Behan FM (2019), PMID 30971826

Hits (1466):
H2BC7, AURKB, POLR2K, RPL31, YRDC, NPIPA5, RPL13, RPL17, POLR2C, ATP6V0D1, MED6, GTF2E2, RIOK2, ABCE1, RPS4X, EIF4E, RPL27A, POLR2F, DNM2, MFAP1, EIF2B2, GTPBP4, PHB1, EIF1AX, CSE1L,
SBDS, DARS1, ATP6V1A, H2BC15, MAD2L1, PHF5A, CDC16, RPS21, SNRPG, HMGCS1, PHB2, RPS23, SNRPB2, SPC25, XAB2, UBL5, THOC2, SNRPF, SNRPE, SNRPD3, SF3B5, SF3B3, RPS29, RPS28, RPS18,
RPS15, RPS12, RPL34, RPL18A, RPL15, RGPD6, RAN, PRPF38A, PRPF31, PRPF19, POLR2B, POLR2A, PCNA, SNU13, MET, LCE1E, ERH, EIF3F, CCT4, BCL2L2-PABPN1, ATP6V1B2, ATP6V0C, ARF4, RPS11, CDC27,
RBM17, XPO1, PSMD3, RPL30, PRELID1, EFTUD2, WDR43, KIF11, HSPA9, SEC61A1, DHDDS, PSMA6, RPS7, PRELID3B, CDC7, PSMA3, SPC24, PLK1, EIF1, PSMB4, CSNK1A1, RPL6, GSPT1, RPL37A, ACTR2,
RPS5, SNRPD1, AQR, RPAP1, LSM7, SARS1, UBA52, COPB1, POLR2G, PSMB6, SF3B6, VPS28, RPL11, UBE2I, CTDP1, SNRPA1, RPL3, PSMD6, RPL23, RPS3, SRSF1, FAU, CDC5L, PAM16, RPS15A,
COPB2, RPA1, RHEB, KRAS, NRF1, ADSL, RPS20, CHEK1, USP39, PSMD11, EIF4A1, RPL5, PLGLB2, NUS1, KIN, PTPN23, POLA2, SEH1L, SRP54, CCNK, RRM1, GMPS, CDC23, SUPT5H, NUP133,
IGBP1, HSPE1, RBMX, VCP, SF3A3, RUVBL2, TBC1D3F, CDC20, CKAP5, OPA1, EIF3B, SNUPN, MED14, CCT3, RPS14, KIF23, CIAO3, DTL, H3C14, CCT8, SMU1, SNRPB, UBR4, PPIL2, SF3B1,
PTPN11, PSMA1, SRSF7, POLR2E, PDCD7, PPP1R10, SRSF3, SFPQ, RPL36, CRNKL1, POLR3F, EIF3D, GPN2, RPL21, TRMT112, WEE1, NUP160, RPL19, SF3B2, BCL2L1, RPS19, PFAS, RACK1, HNRNPU, OGT,
CDK1, CDT1, IMPDH2, VPS25, NUP155, FAM86B1, SUPT16H, NAA15, RPLP2, CDK4, PUF60, MCM3AP, RPS8, CDC37, CSTF2, RPL8, RPA3, ATP6V1H, SNW1, ATP6V1C1, WDR33, TSR2, EIF4A3, GNL2, DDX56,
NUTF2, RPSA, NSF, YKT6, TCP1, ELOB, POLD1, USPL1, CCT6A, TRNT1, MED4, CRLS1, POLR3A, RBM14, ELL, COPS8, NOP58, IARS1, ESPL1, DUT, XRCC6, ELOC, KAT8, ADSS2, LSM4,
TRPM7, GINS1, PKMYT1, ATP6V1G1, PLRG1, NRDE2, SNAPC4, INCENP, RPL7, COPA, IMP3, VPS18, SRSF2, SUPT6H, NUP93, SF1, BIRC5, POLE, EIF3A, MAT2A, ECD, ANKLE2, RPLP1, RBX1, SNRNP200,
H3C13, PSMC4, EEF1A1, POLR2D, TICRR, RAD51, NUDT21, GBF1, MYC, TANGO6, CENPM, NAA50, POLR2H, MDN1, PAFAH1B1, PSMA2, CHD4, COPZ1, HNRNPK, SMG6, PFDN6, BUD23, EIF3M, FNTB, GOSR2,
NUDT4, SLU7, DHX8, FARSA, MAK16, CPSF3, CHMP2A, RPL7A, RPL12, AHCTF1, RPA2, RPL18, INTS9, RPS9, TFRC, GRB2, DONSON, RBM22, NUP205, SNRPD2, RBBP6, AP2M1, AKIRIN2, PSMD1, UROD,
TUT1, EIF3I, LONP1, PSMB3, CENPK, PSMA5, CDC6, SGO1, RPL26, SF3A1, KPNB1, GPKOW, SNF8, KCMF1, PSMB5, NAPA, NRBP1, RPL28, INTS11, MED31, TOP2A, CD86, PRPF4, RANGAP1, CLP1,
BRD4, LCE3D, PSMB2, POLE2, WBP11, BRF2, HMGCR, H3C15, AK6, RPAP2, GUK1, RPL10A, POLR3B, RPS16, PSMC6, ISCU, RPS27A, COPG1, RPL4, DYNC1H1, DDB1, MED27, RBM25, NCBP1, EIF2B4,
SMC4, RRM2, GPN1, GOLGA6A, ABCF1, NAPG, ATP6V1D, ZNF207, TPX2, RPS13, UTP15, POLR2L, PFDN2, NMT1, CHMP7, RPL14, MED20, TXNL4A, HEATR1, USP17L5, H2AC16, RPL13A, SEC13, PSMC3, DDX21,
UBTF, IK, TSG101, DHX9, NUP88, ISY1, SNAPC3, THOC3, TPR, FAM32A, SCFD1, DAD1, RAB10, EIF2B5, SMG1, CDC45, POLA1, NOL10, TOPBP1, ZNHIT2, CCT7, NBAS, PHAX, AP2S1, TUBGCP3,
BCAS2, CDC40, DDX42, H2AC14, CAV1, CWC22, RUVBL1, CARS1, RBBP4, SRPRA, ALG11, LCE1F, MFN2, ETF1, BRF1, TUBA1B, MTBP, EIF5, YJU2, LTO1, POLR2I, GTF2F2, CDC73, CDC123, PNISR,
FBXO5, LAS1L, MED11, EFL1, MT1E, PSMB1, METAP1, TUBA1C, SF3A2, BUB3, UPF2, DDX20, FARSB, EIF3CL, LARS1, FIP1L1, DHFR, ANAPC1, PSMD13, FCF1, DDX18, PSMD2, PRC1, DDX47, YARS1,
SART3, UTP11, LSM2, CENPW, LRR1, PSMA7, DDX54, WNK1, DHX16, NUP85, CPSF6, DHX15, EPRS1, EIF5B, KRTAP5-6, PSMB7, FNTA, CAB39, BUD31, RCC1, NUP43, INTS2, USP8, PPWD1, MED17,
U2AF1, ATP1A1, TRAPPC8, UBB, HNRNPC, RPS24, NOP2, SF3B4, RPS2, ZNF830, MANF, PRPF40A, TBP, RPF2, POLR3C, DDX3X, PRIM1, DHX37, NUP153, RPS6, RPL36A, H2BC3, PSMD14, CNOT3, ACACA,
SNRNP70, PYROXD1, POLR1F, EIF2S3, EEF2, VPS16, NUF2, EIF3J, LUC7L3, NOP56, BUD13, RPL27, CCNA2, EIF2B3, CSTF3, RPS25, MTOR, H2BC9, PMPCB, HCFC1, KARS1, H2BC4, RPL35A, LLPH, CCT2,
EIF3G, WDR5, DHFR2, ALYREF, RPL23A, AFG3L2, IPO7, CRTC2, SNAPC2, CACTIN, BYSL, FCGR1BP, LCE2C, GAB1, PPAN-P2RY11, PSMD12, ATP6V1F, UBAP1, UPF1, SLC7A6OS, MAGOH, SMNDC1, CTCF, NSL1, WDR25,
TTC27, CCNB1, PGD, ATR, PRPF18, TONSL, ANAPC2, WDR48, RRN3, GTF2A2, ACTL6A, EIF5A, PRPF8, GEMIN5, ARPC2, KANSL3, SNRNP25, ZBTB35, YBX1, RACGAP1, HARS1, CHMP6, ATP2A2, HOXC13, ANAPC4,
WDR70, ELP4, THOC7, PNN, SLC39A7, KNL1, EXOSC9, MED22, CDK11A, PCID2, TAF1, RNPS1, DDX10, DDX24, UFD1, PGAM4, RPL35, SAMD4B, XRCC5, NCBP2, ANAPC5, ZC3H8, RPAP3, KANSL1, PSMA4,
H2AC15, YY1, SMC1A, RNGTT, TNPO3, SRRT, PRPF6, ATP6V1E1, RPLP0, RPL32, PSMC1, QARS1, RAB1A, RNF113A, EIF2S1, LIN52, LTV1, NSA2, UBA2, THOC5, ALG1L1P, WDHD1, ISY1-RAB43, KRTAP5-10, PISD,
SYF2, INTS4, CDC26, WDR75, SNAPC1, ZFX, PDRG1, WDR46, VHL, SSX4, EWSR1, KRTAP9-4, SDAD1, MED10, KANSL2, PSMC5, NDC80, SMARCA5, LAMTOR3, RNPC3, NUBP1, MMS22L, PPP1R7, GTF2B, NUP214,
MED28, GINS2, PFDN1, EIF4G1, COPE, DPP4, EIF2S2, VGLL3, TAS2R46, BCCIP, CHAF1A, HUWE1, SRCAP, CENPE, TFIP11, VARS1, TTI1, SYMPK, WTAP, ABT1, NEDD1, NUDC, RSL1D1, SENP6, SMG5,
MARS1, SAMM50, OGDH, TUBGCP2, ATP5MF, BNIP2, CDK12, CDCA5, ATP6AP1, EXOSC3, RPL7L1, PWP1, CDK9, YAE1, EXOSC8, SPDL1, PDPK1, STX18, BTAF1, MED30, DHX38, CLSPN, PABPN1, UTP20, MED12,
CHKA, RPS10, ATP6V0B, DNTTIP2, DPPA3, ZNF443, NOTCH2NLA, NIP7, NDC1, SAE1, ARCN1, POM121C, ZMAT2, POLD3, CENPL, CCT5, HSPA5, NOP16, PNO1, COG3, CHAF1B, RABGGTB, CSNK2B, ZNF431, MTREX,
TEAD1, TLK2, GTF2H2C, HMGA1, U2AF2, GNL3, NMD3, LCE1A, IPO13, SLC12A7, USP10, GMNN, CAPZB, PMPCA, CCIN, RAMAC, TARS1, TTI2, GINS4, FAM25A, HMGB3, NUMA1, HAUS6, WARS1, RPP38,
HINFP, PRAMEF6, GYPE, AP1S2, COPS2, PELO, TARDBP, MED26, HNRNPA1, RIOK1, BCLAF1, ETNK1, RRP7A, NUP35, TPT1, TUBGCP4, DR1, NIFK, BIRC6, SDE2, ATP6AP2, SLC35B1, CHMP3, TIMM13, ZBED11,
ICE1, ELP3, HNRNPL, LSM5, GRPEL1, PCP4L1, RBM8A, NOL12, SAP18, MPHOSPH10, DNAJC17, GTF2A1, RNMT, RPAIN, RHOQ, NKAP, DNAJA1, SRBD1, POLD2, PPIL4, SPOUT1, ABCA6, LSM3, FCHO2, NCAPG2,
CDC42, ARPC4, SBNO1, PCF11, AARS1, SS18L2, ATRIP, ZNG1A, POLR1C, LYRM4, UPK3BL1, OCM, RANBP2, INTS12, DUXA, RRAGA, CENPN, RRS1, NARS1, ARGLU1, H2BC8, GARS1, DTYMK, COP1, ACAT1,
PCNP, ZNF730, NCAPD3, PPP1R11, RERG, ESS2, INTS3, CFL1, PPP2R1A, POTEI, INTS8, PPP1R2, CTNNBL1, DPH3, RWDD4, NVL, PSMC2, TERF1, IPO11, BCKDHA, PDCD2, SARNP, PDCD11, TXNL4B, VDAC2,
PIGC, USP37, RBM39, DDX39B, SAP30BP, NUCLEOLIN, PPARG, SLBP, CCDC174, RSL24D1, ARIH1, RAD21, SPDYE1, RPL38, COX19, MRPL35, ANAPC11, SON, GPN3, TIMM44, UAP1, CENPC, MOB4, RHBDD1, FRG2C,
H2AC12, CNEP1R1, TOP1, MICU1, EIF3C, H2AC20, TTC7A, 729574, PRPF38B, GINM1, CPSF2, DSN1, CXADR, ARHGEF35, TMX2, PPIE, ILF3, INTS1, RPTOR, LCE2A, NOP14, COPS6, UBA1, KCNJ9, LRRC37A3,
PSMD8, INTS10, ZC3H13, NOL7, GABPA, MAPK8, SSRP1, PES1, MTAP, ZC3H18, SRI, CCDC86, CTDNEP1, CCND1, CA5A, LCE2D, TAF10, FAM185A, SMC3, PDZD9, REPS1, SRFBP1, IFITM3, EIF3H, PPP2R2A,
UNC50, RBM42, PHF20, TINF2, TAF5, MLST8, PCBP2, SRP68, CHCHD3, CDK7, TUBGCP5, ANXA8L1, ATL2, SNRNP27, RTF2, BTF3L4, MRPS10, OTOP1, BMS1, AZI2, OSBP, URI1, MORN2, DNAJC3, SRP19,
PRP4K, ZNF148, UXS1, ALG2, DEFB125, METTL17, HNRNPA1L2, NUDCD1, PLA2G10, ERCC6-PGBD3, SOD2, NIPBL, ARF6, AAMP, SHOC2, DNAJC10, UBR5, SNRNP48, METTL5, DEPP1, PLA2G7, GINS3, CTR9, PPP4C, LEMD3,
ABCD1, ATP7A, ZNF492, C6orf47, ABCD3, NDUFAB1, TMEM183A, MBOAT2, NCAPH, DIMT1, VMA21, BLOC1S6, FNBP1, NCAPD2, ACIN1, NCAPH2, YWHAZ, TAF7, TAF13, RNF168, MEIG1, RRP12, INTS5, FDX2, HSD17B11,
RCL1, DYNLL2, ZNF729, NFYA, CCNYL1, BDP1, ANXA3, ASCC3, CELSR2, ADAM2, CDK2, TTC1, AMD1, BUB1B, FBL, TIPIN, CHERP, ARF1, PLS3, EBNA1BP2, APOBEC3D, XRN2, PIGY, IFNA13, RABL3,
CMC2, ESCO2, DAP, WDR36, MCM2, AURKA, DCTN2, FTSJ3, ALDH9A1, NAIP, LIN9, NFYC, RPL22, PRG4, NOB1, MAX, WDR82, TBL3, PPP4R2, C19orf53, GTF2E1, RTF1, IPPK, IL36R, CENPI,
SGF29, HSPA8, NAT10, PPAT, MCRS1, VPS35, TIMM23, ALG8, BRCC3, PGAP6, EPM2A, EAPP, HDAC4, HTATSF1, SNAPIN, RAE1, HSF2BP, TRAPPC2, IMP4, H2BC13, HSP90B1, PSG2, ANAPC10, SEC61G, SRP9,
USP1, ARPP19, MRPS31, CHMP2B, KRT18, ERVW-1, EEF1B2, PLK4, SDHC, OLA1, CCNH, CTU1, FAM91A1, RABL2A, RPL37, MAP1LC3B, ZNF705G, MPHOSPH8, ANLN, SMC2, ZNG1C, RAD17, BARD1, TMA16, BECN1,
LSM6, GNL3L, NOL11, CERS5, TVP23C, NOP10, OPRM1, METTL18, WDR7, UXT, PPP1CA, VPS13D, HSPD1, TIMELESS, DRC1, MAGED4, YLPM1, H2BC12, ATP13A1, DNAJA3, COPS5, EXOSC1, SFSWAP, EP300, TM2D2,
CYTH1, ZDHHC11, DDX23, PPAN, ADK, FSAF1, UGT2B28, GAK, KIF14, IER3IP1, EGR2, ALDH3A2, DTWD1, ALDOA, RRP36, VNN2, WDR18, DCTN5, UBE2C, NDUFB3, PDCD5, ZNF335, USP34, RAP1GDS1, AMY1B,
CCDC181, THAP5, RAB4A, ARPC3, MT1B, AP1G1, SAMD9L, OARD1, NCF1, AP2A1, NSMCE3, DGCR8, GEMIN8, PZP, NDUFA5, SNX14, BRPF1, SEC63, BANP, PREB, SSU72, KCNH5, RPL26L1, UBAP2L, EMC1,
BPTF, ZPR1, PRR12, TAF6, FOXP2, PCBP1, CADM4, LCE5A, CEBPZ, RALYL, DYDC1, USP36, PPP1R15B, HMGXB3, TAAR1, MTHFD1, LSM11, ITPK1, RSF1, PPCS, EXOSC6, COMMD3, SLC26A5, EDF1, DEFB103A,
PSMD7, RGS7, MRPS21, TEAD3, LCE2B, CEP192, PDGFD, RRP1, EIF1AY, NELFA, PLAC1, CFAP298, MIS12, SCYL3, IFNAR1, ARL2, TADA3, DRD5, DDX46, VPS37A, SYVN1, SACM1L, PFN1, OSTF1, TIMCC,
EIF5AL1, TRA2B, DBF4, H2BC11, MICOS10, NDUFAF6, RHOT1, ENOX2, BAP1, RBBP8, LAMTOR1, LDHB, EIF3E, VCPIP1, PWP2, DEFB103B, PLA2G4B, FCRL4, NECTIN4, WDR55, PRAMEF5, KXD1, CNTNAP3B, UFL1, TMEM258,
H4C11, GPR61, SSX2, TTC19, DEFB118, TTK, SRRM1, SLC6A8, ABCB8, ERCC6L, CLTC, RBM19, FHL5, DIS3, SENP2, IGLON5, POLR1A, PTTG2, PABPC1, EAF1, GTF2IRD2B, JMJD6, YTHDC1, NANS, INTS15,
DDX5, RNF123, LIMS3, DYNC1I2, ZNF529, PRR13, SDHB, G2E3, TRIR, MAGEA2, GNAT3, ESF1, ZCWPW2, ADPRM, AASS, BNIP1, MRPS35, RINT1, RFC5, MAGEA9B, SRSF6, TMEM201, NOL6, KRT8, NAA38,
B3GALNT1, PSMD4, TFPI, IDI1, GPNMB, DHX36, U2SURP, LAMTOR2, POMP, DDX28, MZT1, TRAPPC13, WNT6, YME1L1, TBC1D10B, HNRNPM, LGALS9C, RHCE, HAUS8, TOP3A, RHOF, CPA6, SPTLC1, OTUD5, RAC1,
CENATAC, NLE1, TADA2B, GNPAT, NOPCHAP1, TSHB, H2AC18, ARHGEF12, UBA6, ZNF705D, KRTAP22-2, GOLGA6C, GLE1, RBM47, VPS36, LTAP1, STK3, IFT81, KCNRG, C6, HAUS3, ELP1, TEX47, IQCJ-SCHIP1, GEMIN6,
PI16, CNOT1, SLC38A1, PTBP1, TSPAN31, TNPO1, SLC12A2, POGLUT1, DDX43, HP, GNAO1, DLST, SNRPA, AFG2B, CAV2, NIPA2, DNAJC19, C2orf78, SPRTN, HDAC3, CUL4B, ZNF239, NMI, FMC1-LUC7L2, KDM1A,
MANSC4, EIF6, PRDX2, NBPF6, GTF3A, SRP14, RHOG, H3-3B, TEX44, NUP107, AVIL, KRTAP9-6, NUCKS1, COG1, NFYB, EIF4G2, DEFB128, CRIPT, CFC1, SH3GL1, H2AJ, HYPK, TP53RK, PPP2R2C, SPCS3,
DYNLRB1, ASNSD1, RSPH10B2, YPEL5, ORC6, ACTR10, CUL1, WDR93, BORA, RNF4, SEM1, C14orf39, CENPH, RCOR1, BRIX1, TAF12, OGN, NSD1, UBE2H, REP15, TDRD10, SKP1, CCNL1, PDZD4, CLTCL1,
MYPOP, GM2A, TMEM11, NXPE3, ELOVL4, PAF1, HAUS7, IRS4, BUB1, LIFR, PEAR1, LRP2, MED8, WDFY2, RDM1, TADA2A
